6hr buthionine sulfoximine
Rattus norvegicus, Enrichr library TG GATES 2020

Set type: genes differentially expressed in rat or human cells and tissues after a compound
Resource: https://toxico.nibiohn.go.jp/english/

Genes (194):
Pak1ip1, Ccng2, Akr1b7, Nifk, Eif1a, Rarb, Gnl3, Gnl2, LOC100912167, Wdr43, Rpf2, Tppp, Xpnpep2, Hdhd3, Otub2, Sbno2, Slc7a1, Scd, Zfp385b, Wdr3, Nufip2, Trmt10c, Topbp1, ZNF436, Thrb,
Gtf2h1, Atosa, Ncdn, Shq1, LOC102546784, Hmox1, Kat6b, Mak16, Ticam1, Mmp15, Mad2l1bp, Retreg1, Dpy19l4, Asrgl1, Tspyl4, Arhgap6, Hjv, Zfp467, Clint1, Arhgap24, Cpt1a, Bcl3, Kank1, Zfand2a, Stbd1,
Mcl1, Edrf1, Nup58, Taf4b, Krr1, P2ry1, Ankrd37, Tgm1, Tasor2, Hes6, Nnmt, Plrg1, Ptprd, Ddx19b, Prdm4, St3gal6, Tmcc3, Med7, Lcn2, Stx18, Afg2a, Trim3, Depdc7, Bms1, Zfp568,
Myorg, Ppil4, Tnfaip3, Ptpn2, Aopep, Nup205, Mettl16, Riox1, Rassf8, Rcbtb2, Prpf39, Fkbp5, Bet1l, Igip, Tom1l1, Slc13a5, S1pr2, Prpf4b, Grhl1, Utp3, Mpdz, Cyb561, Kctd9, Kdm5a, Myd88,
Fahd1, Polr3d, Rtn4ip1, Ugt2b34, Stard4, Trmt61a, Homer1, Pus3, Ireb2, Nup153, Nfyb, Sppl2a, Rgp1, Tec, Coq10a, Ptpn1, Eif2ak3, Kctd14, Cars1, Alg2, Tmem184c, Corin, Otud4, Ppan, Bhlha15,
Palm2akap2, Tmem39a, Cebpz, Pik3ap1, Mat2a, Slc25a48, Nop58, Txnrd1, LOC100910237, Pprc1, Hykk, Bmf, Samd4b, Rhobtb3, Trim27, Nktr, LOC102546432, Ndufaf4, Ccnd1, Fxr1, Nolc1, Rrs1, Pnn, Prkcb, Rad17,
Lims2, Mxi1, Bcar3, Slc41a1, Trim26, LOC102554026, Avpr1a, Mapk14, Trak2, Lpin2, Otud6b, Wars1, Xbp1, Srxn1, Per2, Macf1, Upp1, Pdzph1, Gtpbp4, Rapgef4, Baiap2, Zfp622, Rusc2, Sgms1, St3gal1,
Top1, Tnfrsf21, Yeats4, Mis12, Gar1, Ppfibp2, Acvr1, Bst2, Akap9, Rpp38, Psat1, Hspa4l, Adap2, Arrdc3, Brix1, Cidec, Dnajb9, Rreb1, Ube2q2
